Gene list: BRD-K38970027
Species: Homo sapiens
Database: Harmonizome dataset LINCS L1000 CMAP Chemical Perturbation Consensus Signatures
Set type: small molecule perturbation
Association: gene-small molecule associations by differential expression of gene following small molecule perturbation
Measurement: gene expression by L1000 assay

Increased expression (219):
ITM2C, LYST, B4GALT1, KCTD5, FMO5, PSAP, PDIA4, AAMP, CRELD1, RETSAT, ALDH2, GIGYF2, CD1A, NAGA, LZTFL1, NFYA, KCNG1, CAB39, SRP14, ZNF280A, CR1, MAOA, TAF12, LTB, FAM117A,
YKT6, MXI1, PSMD1, CREG1, NEU1, CLDN7, CD1E, DLX2, INPP5A, HLA-B, RNF114, BCL11B, NECAP2, AOC2, ADIPOR1, PMM1, SLC20A2, CCND3, S100B, HIF3A, APOE, KCNN3, HLA-E, RAB5C, HSPB1,
UBE2V1, ZSWIM8, SELENOW, FAU, CDK5, MAPK14, MS4A6A, HDAC1, H2BC9, DCT, SNIP1, NAA11, UBA52, OTUB1, DMPK, ZFP36L2, SUMO1, MAP3K1, SIRT6, IRF8, AHCTF1, HAUS5, LY9, CWC25, ZNF394,
PBXIP1, CALU, TUBB1, GAL, GLUL, PDE6D, BTF3P11, CD164, POLB, ART1, TENT5A, MPC2, GNL2, FUCA1, SLC6A16, GIT2, DIDO1, RAMP1, ABHD5, TRPM4, THRAP3, PCDHGB6, H2BC21, LLGL2, TTLL4,
IFNA17, PLCD1, UBE2S, IL11, MAPRE1, PPP2CB, ELOA, KHDC4, CD99, AGPAT1, GNAI2, C11orf24, KPNA6, G6PD, ATP6V0C, DHTKD1, STX3, RAB11FIP1, PLD3, GTF2A1, TPD52L1, KHSRP, SPINT2, GMCL1, AHCYL2,
TM7SF2, IGF2R, DLG1, CRELD2, RPS20, RRAS, CAPZB, SEL1L3, OSTF1, MXD1, ELL, TNPO3, ABI3BP, VAMP3, CORO1B, PLAUR, DDOST, VCPIP1, SHQ1, STX12, RIPK4, CHMP2A, BST1, ATP5F1B, NXF1,
MYL4, SEC23IP, RAB4B, CAMK2B, RRAGA, SERF2, NXPH4, PPP1R10, CCR2, SEC13, LSS, COX8A, NAB2, ENTPD7, PRUNE1, OSBP, PNP, MAP1A, PI4KA, MS4A3, PLPBP, MYO1C, MGST3, LTA4H, KIAA0513,
PKD1, GUK1, PSMC4, TFG, BLTP2, CCDC15, HIVEP3, RAP1GAP, RAC2, ADH1C, RBM14, FIG4, LRRFIP2, PDE1B, KRT34, HLA-DMB, CHIA, UBE2L6, SSUH2, ARPC1A, ANKHD1, UAP1, ITGB3, DCTN3, WHR1,
B2M, YBX1, DGKG, SERPINB2, TXNIP, ELK1, FKBPL, CDK2AP2, EAF2, AP2S1, PRR14, NELL2, PUM1, SRF, TNC, RPS6KB2, AKR1A1, COQ8A, DRC9

Decreased expression (232):
TIMM9, DENR, USP22, TMX1, YARS2, AKAP10, KRAS, G3BP1, RTRAF, IL20RA, CCDC91, SMAD3, PDCL, PIWIL2, EIF4E, PAEP, SMS, MAP4K5, ZNF623, TYMS, FZD1, PRPS2, SLC35F2, AGL, IL15,
ADAM17, WDR43, PCNA, NTAQ1, SLC25A46, EOGT, CBX3, SPAST, PANK2, ASTN2, EBI3, DHRS7, SOS2, PLA2R1, UNC45A, DOCK4, TLK1, LAMC2, TERF1, DCUN1D1, CRIM1, GSDME, ARF6, BICC1, LAMA2,
SHLD2, AP5M1, PHLDA1, CEP295, SFPQ, TP63, C1orf56, NEMF, PFAS, POLE2, SNUPN, APBA3, GOLPH3, DNMT3L, DPYSL3, IRAK1, BICD1, E2F3, MGAT2, TSPAN12, CLPX, OPRPN, PTGER2, PSMA4, ADO,
ADAMTS5, BMAL2, DNAJB12, NUP54, RDH11, CSTF1, DDRGK1, KIF16B, DRAM1, TOGARAM1, TLCD3A, SAP30L-AS1, PUF60, PLEKHG3, IRS1, APOLD1, ZNF410, NECTIN1, TNFRSF9, PSMD7, DNAJC16, BAG5, FERMT1, B3GAT1, MED7,
SMAD6, TRIM29, ZMYM2, PIN1P1, ATF1, NSMAF, PTPN9, CREBBP, MRPL46, TAOK1, MTIF2, PSG1, WWP1, MAP4K3, LSM6, CACNA1D, BNC2, TNFRSF8, KARS1, PTPN3, TGM1, GRM8, FKTN, ANGEL2, ZNF112,
INTS13, KCNB2, CHRM3, TRAPPC8, CASP6, ALG13, TAF2, TMEM177, FHOD3, HAUS7, NCALD, YIPF4, MCTS1, TRAPPC13, CAPZA1, ECT2, MCM6, TGFBRAP1, L2HGDH, CTBP1, ANXA9, KHDRBS3, NOX4, IBTK, MAP2,
ESRRG, TEAD4, FGFBP1, KRABD4, SNAPC5, TANC2, ALDH5A1, PMS1, LINC01565, GYG1, PATZ1, VBP1, AKAP8, FKBP3, MARCKS, MID1, PCLO, ZNF696, GNG10, CDH18, DZIP1, REV1, HOXA10, ZBED1, FRMPD4,
SEMA3C, H2AJ, PARP2, HIGD1B, FAHD2A, TAX1BP3, PRDM5, TRPC1, VPS13C, TUBB6, SMC1A, SGPL1, PPP4R1, COX16, ZNF587, NAB1, RDH14, NRIP2, CPB1, XPO1, MCM5, UPK3A, CCIN, ZNF721, DBF4B,
GEMIN8, PNPLA4, RAB15, RBM41, TEX264, KRT17, SNW1, CAMKK2, SHC3, FANCL, FGF4, PYROXD1, SLC25A32, FNDC8, DDIT3, IFNAR2, CUX2, CHD9, NDE1, RPGRIP1, JRKL, ZFPM2, FAT2, GOLT1B, C17orf75,
DMXL1, GPSM2, RAB40AL, ESF1, ERH, RNF111, EXO5
